# allantoin-1842

Organism: Homo sapiens
Source: Harmonizome dataset CMAP Signatures of Differentially Expressed Genes for Small Molecules
Set type: small molecule perturbation
Association: gene-small molecule associations by differential expression of gene following small molecule perturbation
Measurement: gene expression by microarray

Increased expression (99):
- CFAP410 (cilia and flagella associated protein 410)
- SIL1 (SIL1 nucleotide exchange factor)
- PRAMEF11 (PRAME family member 11)
- DHRS7 (dehydrogenase/reductase 7)
- INF2 (inverted formin 2)
- CTNS (cystinosin, lysosomal cystine transporter)
- LMNA (lamin A/C)
- CBFA2T2 (CBFA2/RUNX1 partner transcriptional co-repressor 2)
- MRC2 (mannose receptor C-type 2)
- REEP1 (receptor accessory protein 1)
- HOXA10 (homeobox A10)
- DDX31 (DEAD-box helicase 31)
- WIPI1 (WD repeat domain, phosphoinositide interacting 1)
- TESMIN (testis expressed metallothionein like protein)
- GLTP (glycolipid transfer protein)
- ANO10 (anoctamin 10)
- COPS8 (COP9 signalosome subunit 8)
- SIN3B (SIN3 transcription regulator family member B)
- SRR (serine racemase)
- BTBD18 (BTB domain containing 18)
- PDE4DIP (phosphodiesterase 4D interacting protein)
- SHFL (shiftless antiviral inhibitor of ribosomal frameshifting)
- ZKSCAN1 (zinc finger with KRAB and SCAN domains 1)
- DDAH2 (DDAH family member 2, ADMA-independent)
- APC (APC regulator of Wnt signaling pathway)
- BMP15 (bone morphogenetic protein 15)
- OTUD4 (OTU deubiquitinase 4)
- RAB13 (RAB13, member RAS oncogene family)
- DPY19L2P2 (DPY19L2 pseudogene 2)
- SIGLEC7 (sialic acid binding Ig like lectin 7)
- RAB11B (RAB11B, member RAS oncogene family)
- RGS10 (regulator of G protein signaling 10)
- CTSZ (cathepsin Z)
- ALAD (aminolevulinate dehydratase)
- BCAT2 (branched chain amino acid transaminase 2)
- DEAF1 (DEAF1 transcription factor)
- RPAP1 (RNA polymerase II associated protein 1)
- ATP8B2 (ATPase phospholipid transporting 8B2)
- DNAJB4 (DnaJ heat shock protein family (Hsp40) member B4)
- KCNA3 (potassium voltage-gated channel subfamily A member 3)
- SBNO2 (strawberry notch homolog 2)
- DGKG (diacylglycerol kinase gamma)
- IQSEC1 (IQ motif and Sec7 domain ArfGEF 1)
- NF1 (neurofibromin 1)
- HDAC7 (histone deacetylase 7)
- IL17RC (interleukin 17 receptor C)
- CACFD1 (calcium channel flower domain containing 1)
- SLC35A2 (solute carrier family 35 member A2)
- RARS1 (arginyl-tRNA synthetase 1)
- LTBP3 (latent transforming growth factor beta binding protein 3)
- WNT6 (Wnt family member 6)
- SULT1A1 (sulfotransferase family 1A member 1)
- NDUFA1 (NADH:ubiquinone oxidoreductase subunit A1)
- PCDH17 (protocadherin 17)
- ACADS (acyl-CoA dehydrogenase short chain)
- DNAJB12 (DnaJ heat shock protein family (Hsp40) member B12)
- IFT27 (intraflagellar transport 27)
- RBM4 (RNA binding motif protein 4)
- LZTS3 (leucine zipper tumor suppressor family member 3)
- NPAT (nuclear protein, coactivator of histone transcription)
- SRCAP (Snf2 related CREBBP activator protein)
- CYB561 (cytochrome b561)
- PADI1 (peptidyl arginine deiminase 1)
- POLL (DNA polymerase lambda)
- TRIM23 (tripartite motif containing 23)
- USP27X (ubiquitin specific peptidase 27 X-linked)
- JRK (Jrk helix-turn-helix protein)
- LPAR1 (lysophosphatidic acid receptor 1)
- SH2D4A (SH2 domain containing 4A)
- SGSM3 (small G protein signaling modulator 3)
- TSPYL2 (TSPY like 2)
- SUGP1 (SURP and G-patch domain containing 1)
- FN1 (fibronectin 1)
- TUBA3C (tubulin alpha 3c)
- CD300C (CD300c molecule)
- AQP1 (aquaporin 1 (Colton blood group))
- PLK3 (polo like kinase 3)
- PLA2G6 (phospholipase A2 group VI)
- FZR1 (fizzy and cell division cycle 20 related 1)
- CAMSAP2 (calmodulin regulated spectrin associated protein family member 2)
- NOL3 (nucleolar protein 3)
- NR4A1 (nuclear receptor subfamily 4 group A member 1)
- APBB1IP (amyloid beta precursor protein binding family B member 1 interacting protein)
- HEMK1 (HemK methyltransferase 1, mitochondrial release factors N(5)-glutamine)
- EGR3 (early growth response 3)
- HEXIM1 (HEXIM P-TEFb complex subunit 1)
- SERBP1 (SERPINE1 mRNA binding protein 1)
- RIN2 (Ras and Rab interactor 2)
- GTPBP4 (GTP binding protein 4)
- SLCO4C1 (solute carrier organic anion transporter family member 4C1)
- CYLD (CYLD lysine 63 deubiquitinase)
- ATP6V0A2 (ATPase H+ transporting V0 subunit a2)
- NKX3-2 (NK3 homeobox 2)
- INA (internexin neuronal intermediate filament protein alpha)
- SYDE1 (synapse defective Rho GTPase activating protein 1)
- SNAI1 (snail family transcriptional repressor 1)
- DMAC2L (distal membrane arm assembly component 2 like)
- TPP1 (tripeptidyl peptidase 1)
- LOC729164

Decreased expression (100):
TMEM185B, TSPAN14, H2AC25, TST, ZNF134, HEATR3, MPDU1, MRPL17, POLH, NECAP2, SNX10, MON1B, TAF4B, CDIPT, FHL3, ODF2, NOC2L, DNM1, FCHSD2, STK25, TRMT2A, SLC4A2, TRIM25, ZFYVE21, DNAJC1,
FUBP3, PIGT, GPKOW, CIAO3, HLA-J, WWC2, BPGM, PTCD2, MYBBP1A, IFITM3, APEH, MAPK3, STX5, DHX38, SPRING1, BCL2L2, TYW2, NPM3, FAM114A1, BPNT2, MAP3K2, SCRIB, CDK5RAP2, STIM1, MTERF1,
RIC8A, TRIM52, TIMM17B, DECR2, PGM3, TGS1, WWC3, SURF2, NUDT13, MRM3, TAF15, ZDHHC13, CSF1R, TSEN2, NME3, LY6E, ZBED1, ZNF629, TFPT, OTUD3, FAAP100, MED22, RPAP2, TINF2, RNF167,
ITGB7, RANGRF, SGTA, TMEM267, TGIF2, UPK3A, ZNF862, ANTKMT, CRIP1, CORO7, ECI1, ZNF16, FBXO3, SCML1, CLSPN, SLC9A8, H2BC10, CHST10, ATF7IP2, EEF1AKMT3, POLR3D, TOM1L1, GATC, SIPA1, MAP4K3
